Organism: Homo sapiens
Source: CM4AI KOLF21J CRISPRi Gene Perturbation Atlas, Harmonizome

Up-regulated genes (211):
ABCA5, ADAM29, ADCY5, ADTRP, AKR1C2, ALG10B, ALKBH2, ALPK2, ANKRD30A, AQP4, ARHGAP40, ARMCX1, ASPHD1, ATOH7, B3GNT8, BIN2, BIRC3, BMP8B, BNIPL, C18orf63, C1GALT1C1L, C1orf141, C3orf80, CA13, CADPS,
CCDC197, CCDC198, CD24, CFAP184, CFAP45, CH25H, CIB4, CIROZ, CLDN15, CMBL, COX8C, CRYBA1, CRYGN, CXCL2, CYP27B1, DCLRE1C, DERPC, DGAT2L6, DIRAS2, DLX4, DMBX1, DNAJB5, DPY30, DRC5, EFCAB9,
ELL, EVI2B, EVPLL, FBXL8, FECH, FOLH1, FOXJ2, FUT5, FUT6, GARIN4, GATA2, GBP4, GC, GCGR, GPAT2, GPR162, GPR17, GRAP2, GRAPL, GUCY2F, H2BC8, H2BW2, HCRTR1, HLA-DPA1, HLTF,
HMGCS2, HSPB7, IHO1, IL2RA, IRF8, ITGAX, ITGB7, KCND2, KCNK4, KPNA7, LCN1, LETMD1, LIPH, LORICRIN, LOXL4, LRIG2, LRRC46, LYPD1, LYVE1, MAGI1, MAP2, MB, MGP, MINAR2, MIOX,
MKRN3, MLANA, MME, MMP13, MMS22L, MON2, MTLN, MUC16, MX2, MYO1G, MYO5A, NIPBL, NPRL3, NUGGC, NXPH4, ONECUT3, OR2A1, OR2A5, OSGIN1, OVGP1, P2RY13, PCDHA11, PCDHB6, PDK4, PFN4,
PITX2, PLGLB1, PNMA8B, POSTN, PRB1, PRIM1, PRR18, PRR4, PTGS2, PTP4A1, PTPN23, RAB33B, RALGPS2, RAMAC, RANBP17, RAP2A, REXO4, RGPD5, RNASE6, RNASET2, RNF113B, RNF148, RS1, RSAD2, RSL24D1,
RTL1, RTP3, SAMD5, SBSN, SDR16C5, SEMA7A, SERPINB10, SERPINB8, SERPINE2, SHOX2, SIX6, SLC10A6, SLC11A1, SLC17A6, SLC36A3, SLC38A1, SMC1B, SMIM31, SNRNP27, SNTN, SPAM1, SPATA31C1, SPATA31G1, SPATA4, SPATA9,
SPEM1, SPEM2, SSTR3, ST6GALNAC2, SUN1, SVOP, SYNJ2BP, TACR2, TEKT5, TF, TIA1, TIMM17B, TLR6, TMEM213, TMIGD3, TMX3, TNFRSF4, TOPAZ1, TRHR, TSPAN17, TUBGCP5, TUT4, TYRP1, UBE2U, ULK2,
UNC13C, UPK1B, VMO1, VWA3B, WDFY4, WDR87, XTBD1, ZDHHC7, ZNF804B, ZNF821, ZNG1E

Silenced gene: CRTC3
